Organism: Homo sapiens
Source: Harmonizome dataset LINCS L1000 CMAP Signatures of Differentially Expressed Genes for Small Molecules
Set type: small molecule perturbation
Association: gene-small molecule associations by differential expression of gene following small molecule perturbation
Measurement: gene expression by L1000 assay

Increased expression (20):
- 1060P11.3
- ABAT (4-aminobutyrate aminotransferase)
- AGR2 (anterior gradient 2, protein disulphide isomerase family member)
- AGT (angiotensinogen)
- CASP2 (caspase 2)
- E2F2 (E2F transcription factor 2)
- EZR (ezrin)
- F2RL1 (F2R like trypsin receptor 1)
- FASN (fatty acid synthase)
- FGFR3 (fibroblast growth factor receptor 3)
- GLUL (glutamate-ammonia ligase)
- HS3ST1 (heparan sulfate-glucosamine 3-sulfotransferase 1)
- MAMLD1 (mastermind like domain containing 1)
- MYB (MYB proto-oncogene, transcription factor)
- NELL2 (neural EGFL like 2)
- PAK1 (p21 (RAC1) activated kinase 1)
- TESC (tescalcin)
- TF (transferrin)
- TFF3 (trefoil factor 3)
- TIMP3 (TIMP metallopeptidase inhibitor 3)

Decreased expression (43):
AMIGO2, ATP5MC3, C1QB, CAST, CCN1, CDC42EP3, CP, DLD, DNAJA3, DNAJC12, GGH, GJA1, GLS, GNAS, GNG10, IER5, IMPDH2, KDM3A, KRT14, KRT17, KYNU, LGALS3BP, LSM5, LYPLA1, MARCKS,
MCFD2, MCUR1, MMP7, PEG10, PRNP, PRPF4, PTDSS1, RND3, SDC2, SEMA3C, SLC25A32, SPR, TIMM9, TM9SF3, TMEM45A, TPM4, UFM1, ZFAND1

Gene set: BRD-A17448384_beclomethasone_A375_6.0_h_10.0_um
